Phenotyping Diverse Syngeneic Immunologically GSE151414 2
Mus musculus, Enrichr library RNAseq Automatic GEO Signatures Mouse

Study: GSE151414
Set type: genes differentially expressed between conditions of a GEO RNA-seq study

Up-regulated or higher (250):
A2m, Abca1, Abracl, Aif1, Anln, Anxa1, Anxa2, Anxa4, Anxa5, Apbb1ip, Apobec1, Apol7c, Arg1, Arhgdib, Arpc1b, B2m, Bcl2a1a, Bcl2a1b, Bcl2a1d, Btg1, C1qb, C1qc, C3, C3ar1, C4b,
Ccl11, Ccl12, Ccl19-ps4, Ccl22, Ccl4, Ccl5, Ccl6, Ccl8, Ccl9, Ccr5, Ccr7, Cd2, Cd226, Cd28, Cd300c2, Cd37, Cd3d, Cd3g, Cd44, Cd48, Cd52, Cd53, Cd63, Cd68, Cd72,
Cd74, Cd84, Cd8a, Cd8b1, Cdk1, Cfh, Ciita, Cks2, Clec7a, Clic1, Cnn3, Col3a1, Coxfa4l3, Cp, Cpne3, Crip1, Cst7, Ctla2a, Ctsc, Ctsd, Ctsh, Ctss, Ctsz, Cxcl10, Cxcl16,
Cxcl9, Cxcr6, Cyba, Cybb, Dab2, Dock2, Eif2ak2, Elf1, Emp3, Evi2, Fam111a, Fcer1g, Fcgr2b, Fcgr3, Fgr, Fxyd5, Gbp2, Gbp3, Gbp4, Gbp6, Gbp7, Gimap3, Gimap7, Glycam1, Gm12250,
Gmfg, Gmip, Gpr65, Gvin1, Gvin3, Gzma, Gzmb, Gzmc, H2-Aa, H2-Ab1, H2-D1, H2-DMa, H2-Eb1, H2-K1, H2-M2, H2-T10, Hcst, Hmgb2, Hvcn1, Icam1, Icos, Ifi205, Ifi211, Ifi27l2a, Ifi30,
Ifi47, Ifitm1, Ifitm3, Igha, Ighg1, Ighg2b, Igkc, Iglc1, Iglc2, Iglc3, Igtp, Iigp1, Ikzf3, Il10rb, Il18bp, Il1rn, Il2rg, Il7r, Iqgap1, Irgm1, Itgal, Itgb2, Jaml, Jchain, Klk6,
Klrc1, Klrd1, Klrh1, Lair1, Lamp2, Laptm5, Lcp2, Lgals1, Lgals3, Lgals3bp, Litaf, Lsp1, Ly6a, Ly6c2, Ly6d, Ly86, Lyz2, Ebf3, Mgst1, Mpeg1, Ms4a1, Ms4a4b, Ms4a6b, Ms4a6c, Ms4a7,
Msn, Mzb1, Nckap1l, Nfkb1, Nkg7, Npc2, Osmr, Ostf1, Pclaf, Pcolce2, Pdcd1, Pf4, Pilra, Pla2g2d, Plac8, Plcg2, Pld4, Plek, Pon3, Psmb8, Psmb9, Psme2, Ptpn22, Ptprc, Pycard,
Rab5if, Rac2, Rap1b, Rbm47, Rbms1, Reep3, Retnlg, Rhog, Rps18-ps3, Rps27l, Rps7-ps3, Rtp4, S100a11, S100a4, S100a6, S100a8, Samsn1, Sat1, Sell, Septin1, Serpina3n, Serping1, Sgpl1, Spp1, Skap2,
Slc22a21, Slfn2, Smc4, Srgn, Stat1, Sting1, Tagln2, Tent5c, Timp1, Tm4sf1, Tmem123, Tnfaip8, Top2a, Lcp1, Traf1, Trbc1, Trem2, Trgc2, Tyrobp, Ubd, Vamp8, Vav1, Vcan, Vim, Wfdc17

Down-regulated or lower (250):
2510002D24Rik, 6430548M08Rik, Agap2, Ahdc1, Ak4, Ak5, Akap5, Amd-ps4, Ankrd45, Arfgap2, Arpp21, Astn1, Atp2b4, Atp6v0a1, Atp6v1g2, B3galt2, Baiap2, Bbs4, Bcl11b, Bmp3, Brinp2, Btbd10, Btbd8, C1ql3, C77370,
Cacna1a, Cacna1e, Cacna2d1, Caln1, Ccdc91, Ccl27a, Cdhr1, Cdkl2, Celf4, Cep170b, Cfap90, Chd3, Chgb, Chn1, Cmip, Cnih3, Cort, Cplx2, Cpne5, Cpne6, Crym, Ctxn1, D430041D05Rik, Dab1, Dbpht2,
Dgkb, Dkk3, Dlg1, Dlgap1, Dnal1, Dnm1, Dpf1, Dpp10, Enc1, Eno2, Enoph1, Erc2, Exph5, Fabp3-ps1, Fam131a, Fam161a, Fbxl16, Fbxw7, Fgf14, Filip1, Fjx1, Flrt3, Fxyd6, Gas7, Gbf1,
Gh, Gm12258, Gm12543, Gm14308, Gm14410, Gnai1, Gnao1, Gp1bb, Gpm6a, Gpr101, Gpr150, Grem2, Gria2, Gria3, Grin2b, Gucy1a1, Gucy1b1, Hemk2, Hk1, Hmgcs1, Hpcal4, Hrk, Hspa2, Il1rapl1, Jph3,
Kcnf1, Kcnv1, Kctd1, Kif3a, Kirrel3, Ldb2, Lhx2, Lmo3, Lrrc17, Lrrc4c, Lrrtm1, Lypd1, Map1a, Map2, Mapk8ip3, Mctp1, Mef2c, Meis2, Mlh3, Mpped2, Mtfp1, Mybpc1, Myt1l, Nanp, Napb,
Napg, Nat14, Ncald, Ncan, Necab1, Negr1, Nell2, Nlgn1, Nol4, Nos1, Nptxr, Npy, Npy1r, Nr4a2, Nrcam, Nsf, Nsg2, Ntm, Nxph2, Olfm1, Pcdhgc5, Pde1a, Pdzd9, Pea15a, Pgm2l1,
Pgrmc1, Phactr1, Pja1, Plcb1, Plk2, Plppr4, Ccn3, Pnma8a, Pnma8b, Pomk, Ppfia2, Ppme1, Ppp1r12b, Ppp1r9a, Ppp1r9b, Prdm10, Prkacb, Prl, Prrt2, Prss12, Prxl2b, Psd, Psd3, Ptprt, Rab26,
Rab3b, Rap2a, Rasgef1a, Rasl11b, Reln, Rgs14, Rhpn2, Robo2, Rprm, Rps6ka2, Rragd, Rspo3, Rtn1, Rusc1, Scamp5, Scn2a, Scn3a, Scube1, Sec14l3, Sec14l4, Serpini1, Sgtb, Sh2d5, Shisal2b, Gda,
Slc2a12, Slc30a3, Slc7a4, Slc8a1, Slitrk4, Smarca1, Snca, Sorbs2, Sphkap, Spock2, Sprn, Srr, Sst, St6galnac5, Stxbp5l, Supt6, Sv2b, Svop, Syn2, Syne1, Synpr, Syp, Syt1, Syt16, Syt17,
Tafa2, Tcaf1, Tceal6, Tecpr2, Thra, Tmem178, Tmem181b-ps, Tnnc1, Trh, Trpc4ap, Tspan13, Ttc3, Ttc9b, Unc5d, Unc79, Vamp2, Vip, Wasf1, Wrap73, Zbtb8b, Zcchc18, Zfp1, Zfp239, Zfp940, Zfp955b
